# Crispr Kdm5A Glc16 Cell GSE161513 1

Organism: Homo sapiens
Source: Enrichr library RNAseq Automatic GEO Signatures Human
Set type: genes differentially expressed between conditions of a GEO RNA-seq study

Up-regulated or higher (250):
SNRPA1, SFXN3, NRN1, ECI2, FDFT1, CMBL, UQCRB, VWDE, FKBP1B, EFHD1, PLCH1, PGK1, BUB1, CSRP2, RP1-152L7.5, PADI2, PCDH20, PDK3, C12orf75, PPM1J, CNN2, ANKRD50, SERPINI1, GCLC, FAM13A,
PRDX1, SEMA4G, STARD9, PGF, PLD1, HSPA1B, ADAMTS6, H2BC21, ALDOA, CDH3, ATP2B4, POF1B, GSN, HPS3, EPAS1, KCNIP2, DNAJB1, PPFIA4, FAT3, EXD3, CHST2, HK2, SNX32, TMEM50B, PCDH8,
MDH1, ANXA6, NDRG1, BDP1, RRP7BP, BCL6, GRIA2, GPRIN3, BHLHE40, AQP4, GCA, GOLGA8N, CLK3, FEM1C, ADM, FGD4, UACA, NDUFA1, UQCRQ, NR1D1, CCDC33, HILPDA, CCN3, CRELD1, COXFA4L2,
BNIP3, EVA1B, LAMB2, SIPA1, NEK2, SLC44A4, FCHSD1, RHBDF2, CDKN2C, KLF5, PYGL, DNAJC12, GDPD5, PFKFB4, LHX8, RBM44, PLCG2, GPX2, HSPA12A, UAP1L1, GALT, PRR13, TUB, KIAA1217, FGFR4,
MANBA, ZCCHC12, ENGASE, GRAMD2B, RAB3A, HDAC9, SMTN, FER1L4, SGK1, SLC26A6, TPI1, TMEM256, LPCAT4, CHRDL1, STARD4, RAB29, SPP1, PCDH10, PCDH9, SEPTIN4, STRC, GUK1, KYAT1, NFATC4, UBE2C,
NOTCH2, TOMM34, GIPR, VIL1, STX7, SERTAD2, SEMA3F, CENPW, HTR3A, DHRS3, LRP2, ID3, DLX6, MNMIP1, ALDOC, SLC29A4, SAP30, H2AC19, RHOC, SESN3, CORO6, GULP1, HBA2, H4C15, RP11-188C12.2,
PPP1R3C, ACSS3, DBI, CRABP2, NHSL3, BHLHE22, CDK18, ADD3, MXI1, PER1, MYO15B, PFN2, CRABP1, ENO2, FAM162A, INCENP, RPS6KA1, PFKM, SELENBP1, NBPF14, CEP70, SPAG4, TPX2, DNAJB4, LTA4H,
P4HA1, ELF3, SPICE1, TUBB2A, PLXDC1, KIF20A, ATG4B, NID2, HIF3A, COX6C, EFEMP2, LDLRAP1, PPP1R1B, TTK, ST3GAL4, AC010970.2, TMEM141, AKR1C1, PCOLCE, MLLT3, MAF, ANKRD37, TLE6, STX1A, TPD52,
RAB26, MAGED1, AKR1C2, SAT1, DENND3, CGN, EGLN3, ESPN, CCDC183, PTGS1, PANK4, PTTG1, HEXIM1, KREMEN2, HMGN3, SEMA3C, CD82, NIPSNAP1, HSPB1, PKM, CCNB2, CTD-2510F5.6, PLK2, GPI, TBC1D26,
NFKB2, COL6A1, RDM1, PIK3CD, CD9, LDHA, RP4-800G7.2, AMN, RUMY3, HMMR, DLGAP5, CIART, ATXN7L2, GALNT12, WSB1, UNC119, PI4KAP1, PNCK, STPG3, ASAP3, RPL36AL, NPHP3, GNAI1, PAQR8, PCDH18

Down-regulated or lower (250):
ABCB10, ADAMTS17, ADAMTSL2, ADCY8, ADGRB3, AGAP1, AKNA, AL513412.1, ALG2, ALG5, ALPK3, ANGPTL2, ANKRD11, ARF4, ARHGEF2, ARMCX3, ARNT2, ASCL1, ASS1, ATF5, ATF6, ATP13A1, ATP6V0A2, AUTS2, B3GALT2,
BACH2, BCAT1, BCL7B, BCOR, BEST1, BEX2, BHLHA15, BLTP3A, BRCA1, BTBD6, CAMSAP1, CCDC47, CD55, CDC42BPA, CECR2, CH507-9B2.4, CHMP4C, CHPF2, CLGN, COX6A1P2, CPLX2, CPT1C, CREB3L2, CREBBP, CSPG4P5,
CYB561, CYP4V2, CYP51A1, DMGDH, DOLPP1, DSC2, DSCAM, EIF2AK3, EPHA4, ERN1, ERP29, ETS2, ETV4, ETV5, FAIM2, FAM222A, FANCC, FGF5, FKBP11, FKRP, FNDC3A, FOXB1, FOXP2, FREM2, FURIN,
FYN, FZD6, GAB2, GABRG3, GBA1, GCNT3, GDF15, GJA1, GPRC5B, GPT2, GRIA1, GRM2, GTPBP2, HAX1, HHIP, HID1, HLCS, HM13, HRK, HSPA13, HSPA9, IARS1, INHBE, INSR, IRAK1,
ISLR2, ITPRID1, KCNMA1, KCNQ5, KIRREL2, LAMP3, LGR5, LOC102724560, LRIF1, LRRC37A16P, LRRC8B, LRRC8C, LRRC8D, LTBR, MACROH2A2, MAL, MBTPS2, MDK, MIA2, MOV10L1, MTHFD1L, MVB12B, MYDGF, MYO3A, NCOA5,
NDST1, NEDD4, NFKB1, NFYC, NIBAN1, NRP1, NSD1, NSG2, NTNG1, NUAK1, OR51E2, PABPC1L, PAPPA2, PARVG, PCMTD2, PDPK1, PEX5L, PHF2, PIEZO2, PLEKHG4, PLPP5, PNMA1, POLR3C, PRNP, PROM1,
PRSS1, PRSS2, PRTFDC1, PSMC1P1, PTPDC1, PTPN9, PXMP2, RAB15, RAI1, RBFOX1, RBM38, RCAN1, RCN1, RETREG1, RGS8, RHBDD1, RIMS2, RIMS4, RTL6, SCMH1, SCN2A, SCNN1A, SEC11C, SEC61A1, SEC63,
SEL1L, SELENOS, SETD7, SGCB, SGPL1, SHISA9, SIPA1L2, SLC19A1, SLC1A4, SLC30A5, SLC30A6, SLC33A1, SLC38A1, SLC38A10, SLC38A2, SLC43A1, SLC6A9, SLC7A1, SLC9D1, SMIM10L1, SND1, SNTB1, SP6, SPRED2, SREBF1,
SRPRA, SRPRB, SSR1, SSR2, SSR3, STAG1, STC2, STK32A, STT3A, SURF4, SV2A, SYK, SYNE3, SYT4, TACC2, TET3, TEX261, TGFB2, THSD4, TM9SF1, TM9SF2, TMED10, TMED2, TMED9, TMEM165,
TMEM209, TMEM222, TMEM250, TMEM260, TMEM268, TMEM39A, TMX2, TNC, TOR1A, TRIM2, TXNDC15, UBTF, UNC5B, VLDLR, VWA8, WARS1, WDR45, XPOT, YKT6, ZC3H4, ZFTA, ZMPSTE24, ZNF37A, ZNF664, ZNF783

Study: GSE161513
